# SLC4A1AP

Organism: Homo sapiens
Source: Harmonizome dataset LINCS L1000 CMAP CRISPR Knockout Consensus Signatures
Set type: gene perturbation
Association: gene-gene associations by differential expression of gene A following perturbation of gene B
Measurement: gene expression by L1000 assay

solute carrier family 4 (anion exchanger), member 1, adaptor protein.  (NCBI Entrez Gene Database, 22950)

Increased expression (249):
DNMT3A, PXDN, TMT1A, ASS1, TSPAN13, GLOD4, ADCY9, MAGEA3, DCPH1, LY6E, ARHGEF12, AQP3, NEFH, DNAJA3, SELENBP1, BST2, GAS1, CSAD, MGLL, RET, MT1E, ST6GAL1, G0S2, ESR1, DHCR24,
ADGRG2, CASP10, OLFM1, ZBTB20, SYBU, ITPR3, CYP4B1, ACVR1B, NETO2, HOXC6, SYNGR3, NID1, BCHE, HSPA1A, PRDX2, PHLDA1, EHD3, HNRNPA1, KRT8, ETNK1, SLC1A1, RAPGEF5, CYP2B6, CES1, PCSK5,
VAMP1, ZNF423, GSTA1, SNHG14, NLRP2, SULT1A1, DZIP1, VPS13C, FADS1, SLC75A1, TFPI, MT1H, KANK2, ITPRID2, HSD17B6, SNX1, LAMA5, FGG, TBC1D9, EEF1A2, NPY1R, LSM5, MXRA5, CHRDL1, ESYT1,
RARRES2, ELAC2, THSD7A, TIMP3, PTPN13, CMAS, SCNN1A, SUB1, GUSB, PDZK1, DPYSL2, CPT1A, CD55, SULT1A2, SLC39A8, AUH, LRP4, PDZD2, NDNF, HSPB8, KIF2A, DCLK1, PLSCR4, COL14A1, DNMT1,
CPOX, LPCAT1, ARID4A, JMJD6, ANKRD11, MT1X, DAPK1, CDH2, MT1G, ADGRF5, PFKFB3, RAD51AP1, RABGGTB, HEATR1, C4BPA, CRISP3, SLC34A2, CXCL6, RCOR1, LTBP4, CDH3, ACADVL, SERPINH1, FLRT3, APOA1,
MT1F, CRIP1, GOLGA8A, HERC2, NBEA, NECTIN3, PNN, RNF38, IFT81, ELK3, RUNX1T1, TAX1BP1, GREM1, MYO5C, NELL2, MSANTD2, GSPT2, KRT19, RPS6KA2, IGF1R, MAFB, DIO1, FABP1, TNC, CACNA2D2,
FAM193A, CYP2C8, TAF1D, HMGN3, CHKB, GOLGA8H, DUSP5, GALT, RFX5, PNISR, SCP2, PLXNB2, CBX5, STS, FGFR1, MFAP4, POLR3E, NEAT1, CDKN2A, STAT6, SLC43A3, SFTPB, PRSS12, DUSP6, SRGAP3,
PBX1, NCOA2, ABCC5, C2CD5, RPAP3, BCL6, FNBP4, MUC4, KCNK3, LAMB1, CDR2, ABCA3, ARHGEF40, IFI16, MT1HL1, EFNA1, ADAMTS3, NKTR, ITSN1, TWIST1, NHERF1, TBC1D9B, SLC30A1, SAP30, MELK,
CFI, FBP1, ABAT, RBM34, NASP, PMPCA, FEN1, RRAD, SLCO3A1, TTR, KIF20A, DTX4, CCP110, CDA, CEP43, DDX21, AKAP7, TNS1, KIF23, GCH1, CREBZF, NAA40, PNMA2, MAGEA12, SLIT2,
GLG1, CEACAM6, ACTN4, IVD, MTRR, PELO, ANKS1A, SLC35E2B, IGSF3, LRRC41, EGFL6, MRPL19, ADGRL2, TNS3, KIF14, ANKRD10, SLC20A1, HNRNPA2B1, LIMCH1, PWWP3A, GPA33, XK, KRT15, SACS

Decreased expression (250):
GAPDH, TM9SF3, LTF, TUBB2A, SOX9, GJA1, FABP7, POLG2, ZDHHC6, TESC, DKK1, RGS10, PTK2, NEBL, MYBPC1, GSTO1, CHI3L2, RPS5, QPCT, STEAP1, LCK, EVI2A, MRPS16, GDI2, AREG,
USP7, S100A7, MAP7, PFN2, IPO13, ADAM28, ACP6, AOC1, DSP, ID1, TMEM14B, DLK1, ODC1, TYRP1, RUBCNL, TNFRSF12A, FAM107A, ZNF91, RPL36, GFAP, CALML5, LYZ, LGALS4, PADI2, DRG1,
CST7, SLC25A14, ADA, TXNIP, RAB32, SLN, MME, HEY1, FOXG1, CD59, HSPA2, VSIG4, RGCC, VEGFC, RPL29, JUNB, ANO10, RNASET2, DRC9, ECI2, ADAMDEC1, CYP1B1, COX7A2L, SPINK1, RNASE6,
BCL11A, PDCD4, GPM6A, SKAP2, CEMIP, TIMM22, S100A8, TRMT2B, CPVL, FOXC1, KLK11, IFI6, GABRP, MAD1L1, BAMBI, FCER1A, ENC1, MRPL40, LCP1, POPDC3, GARS1, FST, CD2, ATP5F1C, KRT23,
DHX32, SERPINA3, EIF3I, GSTP1, HEBP2, NDP, RALB, COL1A2, JAG1, PCLO, TIMM17B, INHBB, ZNF430, TAGLN2, MCTP1, RELB, RPL14, GLO1, RSL1D1, CIAO3, LILRA4, SLC39A4, DEPP1, FNTA, CD36,
CYBB, CYB5R1, MUC5AC, UCHL1, CD52, METTL5, CASP2, SLC16A6, IMPDH2, SAT1, PERP, CYC1, CXCR4, TFDP2, TCL1A, BCL2A1, CCT4, KLK6, ANXA1, SHTN1, S100A9, EPCAM, PTPN22, CD7, DHDDS,
H2AC6, CLEC2B, MBL2, FGR, ID3, CA8, WSB2, APOD, ENG, AIF1, UBE2E3, CNN1, S100P, CAPN9, DLX5, RPS14P3, TRPS1, MAGT1, CD48, POLR1D, CD8A, PRG2, DSC1, CREB3L1, CDSN,
CXCL12, NDUFB8, CLIC3, IFIH1, CCNB1IP1, AQP4, YWHAZ, EIF2S3, EFNB2, KRT5, SPATS2L, GCA, KYNU, ZIC1, DCT, MBD1, ZBTB38, DUS4L, ZNF395, GALNT3, AP1S2, KLF5, SNCA, GPX2, VNN2,
SH3BGR, ARHGAP22, MPP1, CPA3, ORC4, CCR5, PITX3, ERCC1, EIF3H, STK38L, RCAN1, NPM3, RPL35, GNAS, CD84, POLR2J2, SSR3, CADM1, ACTG2, KLF4, CCNC, EHF, MT3, NDRG2, ORC5,
FAM171A1, CGGBP1, OLA1, TUFT1, BLNK, AURKB, SSR1, PHF11, COX15, MARCHF3, FHL3, TMEM168, MYCL, GPRC5B, RASGRP3, ACAP1, GYPC, JCHAIN, SELP, H1-2, MGAM, NFATC3, BIK, TCEAL1, NDUFA10

Link: https://ncbi.nlm.nih.gov/gene/22950
